# HLA-DQB2

Organism: Homo sapiens
Source: Harmonizome dataset LINCS L1000 CMAP CRISPR Knockout Consensus Signatures
Set type: gene perturbation
Association: gene-gene associations by differential expression of gene A following perturbation of gene B
Measurement: gene expression by L1000 assay

major histocompatibility complex, class II, DQ beta 2. HLA-DQB2 belongs to the family of HLA class II beta chain paralogs. Class II molecules are heterodimers consisting of an alpha (DQA) and a beta chain (DQB), both anchored in the membrane. They play a central role in the immune system by presenting peptides derived from extracellular proteins. Class II molecules are expressed in antigen presenting cells (APC: B lymphocytes, dendritic cells, macrophages). Polymorphisms in the alpha and beta chains specify the peptide binding specificity, and typing for these polymorphisms is routinely done for bone marrow transplantation. However this gene, HLA-DQB2, is not routinely typed, as it is not thought to have an effect on transplantation. There is conflicting evidence in the literature and public sequence databases for the protein-coding capacity of HLA-DQB2. Because there is evidence of transcription and an intact ORF, HLA-DQB2 is represented in Entrez Gene and in RefSeq as a protein-coding locus. [provided by RefSeq, Oct 2010] (NCBI Entrez Gene Database, 3120)

Increased expression (249):
XPO7, MAP7, CXCL13, CHGB, SSBP2, PLCB4, TEX10, KRT18, SFRP1, AKR1B10, IL13RA2, RFTN1, CXCL12, MGP, RGS5, KRT14, HSPB1, SNX7, ACTB, GNAS, SNHG14, GRK5, RHOB, TENT5A, BEX1,
TLK2, ISG20, RXYLT1, RNF167, IKBKE, SRSF1, CCN2, CRK, RET, ATP8A1, SRSF5, RAD23B, CHPT1, TCTA, CD27, ALDH1A1, ANGPT1, ST3GAL5, PRMT1, FAR2, SMPDL3A, CDC20, CKS2, PTTG1, SGPP1,
ODAM, FERMT1, ARHGAP44, PCSK1, CRABP1, CXCL9, NEFM, EPB41L4B, SPRR1B, CADM1, INSR, STOM, STMN2, ABCB1, DLST, ELF5, PBX3, NRIP3, CCNC, ARHGDIB, AIM2, APOLD1, OXA1L, PLSCR3, SLC5A6,
MAGEA12, NAP1L1, CSE1L, AKT3, CHI3L2, CTSC, SCAMP1, VAMP5, JAM3, MT1X, HACD1, EDN3, MAB21L1, TNFAIP3, NEBL, LRRN3, SPTLC1, TTC39A, PDHX, KBTBD11, MLLT3, SIRT3, PIP5K1B, UQCRC2, ABCG2,
TRAPPC3, COCH, TAF9B, NKX2-1, HSP90AA1, AKAP8, RRM1, CHEK1, FXYD5, ZNF750, TMCC2, CRYBG1, ACAT1, ABHD17B, SLC2A5, EFNA1, TPX2, ZWILCH, MT1G, HSD17B11, SPARC, DHCR7, CCNA2, SLC6A15, PRDX1,
CD59, SERPINB4, CAPN7, TH, ERP44, S100A14, ATP1B3, UGT8, NFIB, QRSL1, RBM34, MRPL23, ZNF430, RBPMS, MT1H, PLS3, MTUS1, MT1HL1, PROM1, KLF7, RSL1D1, FSD1, NRCAM, CYB5R2, MED6,
GNA11, TUBD1, LAIR1, ZBED2, NT5C2, AOPEP, NETO2, PUM2, PEG10, BUD23, ACAA2, MAGEA3, PDK4, VPS72, NOVA1, USP34, NFASC, CD79A, ESD, NEAT1, CXCL10, RELB, FGF13, BSG, RBMX,
ANP32B, INA, BMP2, TFF1, ERAP2, AGTPBP1, CREB3L2, CACNA1A, ADAMDEC1, SMCO4, GSTA4, EIF4B, LUM, ASCL1, P2RX5, CX3CL1, IGSF1, AURKB, XYLT1, PELI2, FLI1, ANKRD28, S100A7, KRT16, CA4,
TMEM45A, MAN1A1, SPINT2, ROPN1B, ZKSCAN1, GAB2, TIMM13, SPINK2, PTPRN2, SNRPA, FMO2, CLCA2, SNAP25, TG, TENM1, RMND1, HERPUD1, PCNA, FLT3, ADAT1, KCNJ16, SLC26A4, RGS16, ACSL6, GNAI1,
AP1S1, RABAC1, TRIB3, RETREG1, CAMK2N1, L1CAM, TM9SF3, ADGRE1, MRPL42, LSM5, SERPINA3, ATP5MC2, C1QB, TBCA, GAPDH, SOX11, PDE4D, UBE2S, TMEM135, RGS1, DSC2, LMO3, CARMIL1, ATP8B4

Decreased expression (249):
BMP4, ADO, ZFP36L1, ANXA1, LYPD1, EPHX1, TRIB2, CYP1B1, TNNT1, IL1R1, RNASE1, THBS1, RAMP1, WT1, MSLN, CFI, IFI6, MUC16, DNAJA3, FOLR1, PRKAR2B, PLAT, PID1, MYBL1, ADAM9,
ARID4A, CFB, NIBAN1, IGFBP2, FTH1, FABP4, CYP4B1, LTBP1, MLPH, LCN2, CHAC1, GRAMD1C, CELSR1, PIR, SPON1, C3, MATN2, BPHL, IL1RN, SCGB2A1, G0S2, AMIGO2, AHR, SPRED2, SYBU,
WNT5A, CLGN, MECOM, HBB, SEMA3C, HOXB6, AZGP1, ELOVL5, RRS1, STC2, PECR, STEAP1, IL7R, LRIG1, ESR1, AQP9, GPR137B, PKP2, COL4A5, GJA1, RTN2, MDK, TACSTD2, EMP1, COPS7A,
HTRA1, DAXX, ANXA4, C5AR1, FGFR3, TM7SF2, ZFPM2, RGL1, CADPS2, OSBPL3, NFATC3, SMPX, ASRGL1, AGRN, CA2, ZNF423, MYRF, TCF21, MAFB, ANPEP, CDH11, ATXN10, IGFBP1, EYA2, PDPK1,
TBC1D9B, CRISP3, GADD45A, IPO13, RIPK4, NR2F1, SRGN, TOB1, EPS8L1, LY6E, BCHE, CNTN1, RTN3, S100A9, SYNGR2, JAG1, HOXB2, H1-2, TLN1, EPYC, GMPR, DPYSL2, RPS4Y1, NMU, DOK5,
HS2ST1, CILP, ALDH1A2, CDK14, CD83, FLNC, SLC30A1, PSPH, PPP1R3C, PLEKHF2, PYGL, ANXA2, HSD11B1, CTH, VAV3, NCKAP1, MMP19, BST2, ENPP4, PLAAT3, MMD, STXBP2, DEFA4, PAK1IP1, SH3BGRL,
PTPRE, PFKM, P4HA1, SCUBE2, PXN, GCHFR, CAMSAP2, PDZK1, TSPAN8, ZNF217, IER5, RAI2, CBS, ECM2, TFRC, P4HTM, PLEC, DEGS1, COL11A1, AK4, PIK3CA, DDAH1, SNAI2, CHI3L1, TPSAB1,
SPP1, PMM1, NLRP2, LMO2, SPRY1, SAR1A, WLS, ISYNA1, USP25, UPK1B, RESF1, KAT2B, KLHL2, SOX17, TGFB1, MPC2, C7, MYBPC2, ADD3, NRGN, ALOX5, ACSL4, RCBTB2, DHRS3, GPC1,
NPAS2, PRAME, KLK8, ZNF12, PDLIM5, CRIM1, EGR2, PLXNB2, SLPI, PTN, PEX6, SCGB1D2, EMP3, NAMPT, FHOD3, ITGAM, APOD, PLEK, H2BC9, MBL2, AOC1, QKI, LIF, CSF2RB, FGFR2,
MB, RAD54B, PTP4A3, RNF19B, CLC, RAP2B, CELSR2, PBLD, HSPA2, CHST15, MAP2K1, ANXA10, VEGFB, EVI2A, S100A4, CRIP2, CFD, COL5A1, FBLN1, ENC1, SPON2, CD74, PDGFC, DES

Link: https://ncbi.nlm.nih.gov/gene/3120
